A549 PF-3845 1ΜM 24H
Homo sapiens, Enrichr library Sciplex Drug Perturbation Signatures 2025

Set type: genes differentially expressed after treatment with a drug or compound
Resource: https://jaspar.elixir.no/

Up-regulated or higher (500):
NVL NOL10 RAB27B NEDD8 ELOVL6 RETREG3 EFTUD2 ZNF367 USP37 POM121 PDZD8 FDPS MMS19 IFT74 ATXN7L1 RBL1 RBM47 NCAPD2 RIPK2 RPL39 AP1M2 MKI67 LYPLA1 SPG7 TNFAIP8
FANCC UBE2Q2 RANBP10 BMPR2 LIMCH1 SLC39A11 LMBR1 JMJD1C TAF15 CNOT10 CHFR ACBD6 TTLL10 GNAQ SFPQ SPIRE1 DOCK9 BAZ1B BICD1 LSM7 NRIP1 POLE TRIM66 ADGRG6 PLCH1
TBC1D5 BNC2 RAB10 MYL6 ARID2 TRAF3 CEP350 TRERF1 PPFIBP1 MRPS27 AGAP1 GGNBP2 HEATR5B PPP6R3 CBX5 ROBO1 MSI2 MYO5C ABCC2 AFF4 PHLPP1 PTGR1 SSH2 CHID1 NOP58
SRC SETD2 SEC14L1 PPM1F PCSK6 RPL30 DGKD NPAS2 PTGES3 ZNF516 CHMP7 WDPCP NEDD4L CAPZA1 TMPO PTPN18 ECHDC2 NBAS BMP1 PNN BASP1 GABRB3 BLTP3B SAFB2 IQCK
UEVLD GPC6 SLC71A2 LRP6 CLPB LRIG1 ANXA1 EIF3H CMIP POLR1A GTF3C2 IPO7 SIPA1L3 PTMA VMP1 WDR62 SMAD3 ANKRD26 PTK2B CENPE BAZ2A CERS6 KIF18A USP42 PLEKHH2
HADHA KDM2A FANCI SCAF8 ASPH RPS14 YIPF6 INVS XPO1 PSD3 NUFIP2 PNISR PIK3C2A CDKL1 BRCA1 RNFT2 DCTN4 COL26A1 IMMP2L CDK8 BCAR3 RNF43 GCLC RILPL1 PUM1
QSER1 CPNE4 PHACTR4 MYO9B CGGBP1 VTI1A FAF1 PARP14 CHN1 CDC123 CELF1 USP13 LRP8 LRMDA SLC9A7 MAP1B PRKCA MTIF2 PON3 XRN2 NOLC1 ATP6V0D1 BTBD16 TKT MED13L
GTF2H3 SPATS2L DNMT1 PRPSAP2 UBASH3B ATAD2 NEO1 PAN3 SFMBT2 HMMR ZFP30 KIF13B PLCE1 MAGI3 NSMCE2 RNF213 EGLN1 PLEKHA5 RORA DLGAP4 ERH HNRNPA2B1 PIF1 SBNO1 ARRB1
HUWE1 MCPH1 OGA EBF1 FLNB FADS2 LGR4 PUS7 WNK1 NUP153 ZMAT4 NUP58 MASTL IDH3B PCLAF HDAC4 POLK FBXW7 SIK3 RRP7A SLC12A2 DSTN CUEDC1 OSBPL3 RLF
ABR SFT2D2 PRKDC NIN RPS27A ZFAND3 ENAH RAP1GAP CIZ1 KMT2C PLD5 TOP2A CEACAM6 AKAP9 MCM4 BAZ1A MTMR1 PKN3 HMGCS1 FAM133B TASP1 MRTFA PRKAA1 EIF4G3 TTC27
GSTP1 RPLP1 EPB41L2 ZNF48 NCOA6 NEBL GCFC2 IFT54 KIAA0319L VKORC1L1 FANCL WDFY1 CDR2 FLNA AAK1 GPR39 PDSS1 IGSF1 SUZ12 AOPEP PARD3 ZNF827 ZFC3H1 POLE2 RERE
ALDH3A1 TUBB6 PDE4D PACSIN2 HECTD1 KPNB1 EHMT1 FAM20B ZEB1 PDE10A POLR2L ANXA2 MXD3 MUC5AC MNAT1 PTPRA TXNRD1 TTC7A MDM4 TGFB1 CNDP2 PRR11 PHF3 BRIP1 EXOC6
SYNE2 DCLK2 RBM23 CPLX2 MLLT3 PDE4B PRKD2 RFX7 TOP6BL VRK2 ZNF235 D2HGDH ST3GAL5 SCFD2 POLR2E EML6 NACC2 GPAT3 GLIS3 KCTD13 EXOC4 SLC16A5 FAT1 PUM2 RPL37
B3GALNT2 MGME1 KRT8 MYH14 CLASP2 DNAJC22 GLRX3 SLC35F3 NAP1L4 RNPEP EAPP RCOR1 PTPN9 MAP2K5 GOSR1 NDUFV3 ZC3H3 VPS72 ADCY8 HNRNPC RPH3AL GTSE1 AREG EZR UQCRC2
PARD6B SIPA1L1 NSD3 RAD18 KIF21A CENPP THADA SUPT6H FXR2 ABHD3 RBFOX2 ZNFX1 S100A10 USP54 VIRMA BOP1 PBX1 TK1 LARP1 ZC3H4 ATAD5 RNASE12 RPL37A MPRIP HNRNPU
SPATS2 ANKIB1 MDN1 PDS5B NOC3L LCLAT1 PIGL EFNA5 KRT7 RNF38 SPIDR HAUS6 RNF115 IGF2BP1 DIAPH3 AMBRA1 CD44 DTD1 OSBPL1A RPS3 TRPC1 CREBBP DARS1 SON MYO10
DOCK10 HPRT1 CCPG1 MAP3K13 CAMKMT KPNA1 TANGO6 CCNT1 STK32B YWHAB CLOCK GULP1 IPO9 ARHGAP11B MARK3 XRCC5 MTA3 PTP4A2 CENPF IL18 CCDC88A ADD3 WRN RANBP17 ATRN
ZC3H13 DHX9 THRAP3 PITPNA MAST2 DNAJC5 LYRM4 TUBGCP5 CHST11 TICRR RPLP2 MAP7 DTL STMN1 GUSB ATXN2 KIAA0753 CHSY1 SPTBN1 BANP RPS5 USP48 NQO2 MMS22L SLC25A43
NHLRC2 RRBP1 BMPR1A CAB39 TSC2 AGR2 NLK CLHC1 PRKACB SPTLC2 HSP90AA1 EIF3A NSD1 MSRB3 TCF7L2 CSGALNACT1 AHCTF1 MGST1 JPT1 DLG1 TOR1B HNRNPD ZCCHC7 ANTXR1 CKAP5
UBR3 PTPN14 CAPN2 PLEKHM3 GLYR1 PILRB FASTKD1 SLX4IP ARL5A UBR2 ARMH3 WDR7 SLC25A12 UBR1 SH3GL1 MYOF BBX CEP112 RABGAP1L CADM1 ANXA4 ASAP1 ARHGEF3 PUM3 SCN8A

Down-regulated or lower (499):
ETFA POC1B PPP2R5E P3H4 VASP SLC25A13 EML2 IGFBP4 RCC1 SLC23A1 LINGO2 MYO9A PSMD5 ATP2A2 LRRC8A PPP1R21 HSD17B14 BRAF FHIT CLU ARPC2 INO80 RPL3 USP32 RPL27A
SLC35B4 CYB5B SSH1 CCDC57 PGRMC1 CNOT2 USP34 PANK2 TSC22D1 DOCK4 TACC2 SLTM XRN1 CTSL TTC3 MEF2A RPS11 FXYD5 VPS54 CSTPP1 ITGA3 UBE2R2 EGFR BRD4 CRK
HIPK2 TBC1D8 SELENOI LITAF EIF4B BRI3BP SESTD1 SYNJ2 AKR1C2 HSPA5 PIAS1 BCAS3 TGFBR2 RPS4X TPR IBTK SLC4A2 TFDP2 CLPTM1 ZDHHC17 USP15 PAPOLA NR4A2 IQSEC2 TNS3
TRIR DNAJC11 MUSK HP1BP3 TMC5 NCEH1 ZNHIT6 MFHAS1 SIL1 ITPK1 TRIM37 ARSD CNTN1 TBCA PUF60 UQCC1 CACNA1D NUCKS1 EPHX1 CSNK1A1 CNKSR3 ITM2B DCBLD2 BSG ETNK1
ARFGEF1 RSL1D1 MAN2A1 PPP4R1 ADAM17 SMOC1 DSG2 NMRAL1 AKAP1 PAPSS2 FRMD3 APP GLS2 ZFAND6 MAGED1 ASPM METAP1D DNAAF9 TPD52 LNX1 HIF1A ETV6 NPEPPS SHLD1 KLHL5
TGFBI PTPRK HLCS CA12 KDM5B YIPF4 GARRE1 ABCC3 GOLGA4 PM20D1 ELOF1 GDE1 PARD3B MTMR3 PDS5A CYP24A1 MAU2 FBXO42 ARL15 EPC2 FN1 NR4A1 ATOSA GAPDH UBAP2L
LPP CYBA ZNF644 SF3B1 ANK3 GPRIN3 GCNT2 SLC44A1 PPP4R3B AMIGO2 PHKB CLDN2 TNRC6B PITPNB KTN1 P4HB GPRC5C SLC7A11 ECI1 SLC25A21 PSMD11 OCIAD1 AKT3 RPS6KC1 TLK1
MAP4K3 RBBP8 STK4 PPIB PTPRJ FBLIM1 LARP4B EPRS1 SOX4 TARS1 LPGAT1 ATXN1 GARNL3 PICALM SPPL2A RHOBTB3 PTPRF AQR USP9X TFPI2 RBM39 DNAJA1 CYFIP1 NR1D2 MISP
MCM9 AP2A2 AKAP13 FNDC3B BDP1 PDLIM5 HSP90AB1 UNC13A SREBF2 ABL2 PMM2 PRPF40B ITGB1 ATP6AP2 IGFBP3 ARHGAP26 CTNND1 PEX14 EDARADD PRG2 AVPI1 YWHAZ USP7 RNF103-CHMP3 TPM1
CORIN PATJ ITGB5 UCHL1 NRG1 SMARCC2 CTSD SERINC5 DHX36 PLEKHA7 ZNF394 CAPZA2 ILRUN UPF3B SLC38A2 RAB1A FILIP1 SNX14 PROC PTMS YAP1 IGF1R THRB DDX46 CRTAP
GBE1 LOC112694756 RPS24 AKR1C1 DNAJC3 GOLPH3L PLD3 TMEM65 ARF4 NINL PTPRM FLOT1 PDE8B SETBP1 METTL16 KDM1A ZBTB20 TENT2 ZNF292 NUP35 MRPL13 USP3 CHGB SLC22A3 ANAPC11
XIAP MACROD2 R3HDM1 APBB2 ST3GAL2 HERC4 CSNK2A2 RPS19 MYADM KMT5B PDK4 RHPN2 TMBIM6 MKLN1 GFPT1 EHBP1 SLC30A5 GIPC1 TFF1 LRBA BRD10 ABCC4 CDC42BPA WWTR1 THSD7A
LAMP2 DDX56 RNF19A CLTC RALA HGD NPLOC4 LARP4 FRYL SOS1 GPCPD1 VCAN LTBP1 NETO2 ATRAID THSD4 SCAPER UBE2H TM4SF20 GRN FASN PTK2 HSPA9 SERBP1 WDR43
IDH1 ZNF280D PLEC SQSTM1 RPS6KA3 CUL1 NDUFS1 SERF2 GRAMD1B SEL1L HERC2 ALDH1A1 CANX RPS13 SURF4 RAPH1 TUG1 HGSNAT DHRS3 PLCB1 COL4A5 SMIM44 ANKRD28 TP63 SAMD12
SLC38A1 CDC50A EPS8 PSEN1 DAPK1 CNNM2 ANKS1A MUC5B NEDD4 DCAF12 BTBD7 WIPF2 RPLP0 NFX1 FNDC3A LUZP1 VAC14 CBFA2T2 RHOF IMPA2 PRPF8 NQO1 ESF1 ATF6 UBE2V2
PTBP3 RNF145 PREPL TM9SF3 TRA2A CACNA2D1 ARHGEF28 CYSTM1 ARHGAP35 RPAP2 CUX1 FYCO1 CP ETV4 RACK1 SCAF11 CD151 TNPO1 CYTH1 PDE3A DHX32 LARGE1 PABPC1 FUS CRIM1
BTG1 DDHD1 PAPPA SNRNP70 CHD9 NCOR1 SREK1 RALY PPP3CA LRRK2 SLC2A13 LRP10 AGFG1 ATP1B1 MON2 ZNF638 LDHA MYO18A CNTNAP3 MDM2 MTUS1 LIMD1 CAPNS1 RPL28 TCF25
FOSL1 WDR72 SERINC3 EIF5AL1 STAT3 SLC38A9 FCGBP PTPN12 RIOK3 RIN2 GPATCH8 ACTR2 BIRC6 TMED10 ERC2 NSMCE1 CRYBG3 PRKN CNTNAP3B HIBCH NSRP1 L2HGDH VDAC2 TRMT2B PCSK5
ACBD3 EIF2AK2 PXMP2 TESC EXD3 UCK2 ARFGAP3 CPEB2 IQGAP2 ARID4B TM4SF1 UGDH CD55 CCT4 SLC1A5 TNFSF15 SMARCC1 TMEM87A YBX3 RAB11FIP1 RABGAP1 CCNYL1 FAM107B TPM4 CD63
TAX1BP1 TNFRSF10B ARHGAP5 BCL9L HIP1 FGG GSPT1 FMNL2 PCDH9 ANKRD44 ACADVL ARHGAP18 LAMB1 AK1 UPF3A SYT1 PCED1B PLA2G4A WWP1 PHACTR2 SCD TFPI ZSWIM6 ABTB2
